Organism: Homo sapiens
Source: CM4AI KOLF21J CRISPRi Gene Perturbation Atlas, Harmonizome

Up-regulated genes (218):
ASCL3, PHACTR3, ANKRD62, ELL3, MEOX1, GSC, FOLR3, TNK2, IGFN1, MAPK11, PRPH, C11orf16, HNRNPA3, VTN, TOM1L1, SERPINA11, TPPP2, FAM177B, TPSAB1, ANKRD13C, HBE1, HCRT, CTXND2, LMOD2, RBM12B,
LRRC10B, BTG1, PTP4A1, GJD2, TCHH, FGF6, C8orf89, ABCA9, CPA2, ECPAS, MTNR1B, HORMAD1, ARR3, CXCL16, FOXP3, ROBO4, UBC, GPRC5D, PIGR, C4B, CPLX3, DNAJC22, SOX9, CATIP, SPDYE4,
BSX, PARD3, NDP, SLC28A3, HPR, FAM187B, PCDHGC4, GOLGA6D, PCDHAC2, KHDC3L, GSTA1, DMRTC1B, FTL, PHF24, IDI2, FATE1, COL3A1, LAMB3, CLNK, GJB4, DNAI7, ST6GAL1, PF4V1, CYP2A6, PTH1R,
LRRD1, OSTN, ITIH4, BTK, ERICH6B, PNPLA1, KCNG1, OR8D4, LYZL6, MPL, GAD2, SIX3, FTH1, XCR1, APOF, SEC14L3, NMUR1, NUPR1, ZNF648, H4C15, NCSTN, MCHR2, FYB1, ACADM, FKBP1C,
ZNF784, TIMM17A, AANAT, MSX1, CFAP52, SMCO1, B4GALNT2, RPL36A, OR2B6, NINJ1, IMPG1, YDJC, AKNAD1, CFAP54, PEX1, TRIM32, UNC5C, OR1R1, C3orf22, GRPEL1, BLNK, GNG5B, IGSF5, LDLRAD2, ACTL10,
NOTUM, TREX2, DRC5, SERPINC1, KCNT1, KCNE4, TSPAN15, SPINT3, KLHDC9, MGAT4D, SFRP5, RNF187, PTGDR2, VWA7, ETV3L, ZSCAN4, DRD5, DLX3, SLC26A4, RS1, IL40, GMFG, SYTL4, TECRL, NPHP3,
HOXD13, HACE1, PGA4, DDI1, SLC26A9, NPIPB7, UTS2, SLC22A9, AMER2, RPE65, PRDX5, TBC1D21, HTR4, CSAG2, LANCL3, KCTD12, DDX23, SYTL5, KLHL35, HBZ, SLC13A1, C6, IL37, LY6G6C, MS4A13,
FAM167A, EBF2, SLC36A3, CELA1, APOA2, NUTM2D, ADGRG3, NEUROD4, FOLR1, ATOH7, GH1, C9, KCNE1, PUS10, OR6J1, HECTD3, TIGIT, PHLDB1, BHLHA9, NBPF1, CCDC190, MUC6, FCGR2A, CHI3L1, C1orf87,
DCT, VSIR, P2RY6, GABARAP, SCIN, OR2V2, SIM2, GLYATL1B, GLOD5, SRRD, SCG3, RELL2, SDSL, SLC4A1, TMPRSS15, GLT6D1, KLHDC7A, NRSN1

Silenced gene: BET1L
